CPC017 ASC 24H-dy131-10.0
Homo sapiens, Enrichr library LINCS L1000 Chem Pert

Set type: genes differentially expressed after treatment with a drug or compound
Resource: https://clue.io/

Up-regulated or higher (59):
ACLY AGR2 ANAPC5 ARHGDIA ARHGEF10 ATP2B1 ATP6V1A CACNA1D CDKL3 CRTAP DBH DICER1 DKK3 DTNA DTX2 DYRK3 FOXC2 HACL2 HAVCR1 HUNK HUS1 IL17RC IRS4 KCNQ2 KIF17
KIF22 LEPR LMX1B MAP3K7 MEIS3P1 MLN MT1G MTMR7 NBR1 NEU2 NFKBIB NOX4 NPAS2 NRXN3 NTRK2 OGFRL1 PATJ PCDHB17P PIGF RELB RPA2 SLCO5A1 TAF6 TAPBPL TBC1D1
TCP10L TJAP1 UBR7 USP7 VEGFA WASHC3 WDR7 XK ZKSCAN5

Down-regulated or lower (49):
ZNF783, ZNF862, ASGR2, ADGRB3, ZNF787, CCDC33, CASP1, FBXO11, ZNHIT3, CDH2, BAD, ZNHIT2, DUSP3, RAB27A, PRKAR1B, ZNF79, HTR3A, TIMM17B, BABAM2, GHRHR, CDC42BPA, BOLA1, AKR1C1, APOC4, EDA,
APOD, APRT, CAPRIN1, PPP2R3C, ATXN7L1, ACTB, CIB2, ZNHIT6, DOK4, HCG4, NALF2, EHD1, CPNE6, BBX, YJU2, C2CD2, BRCA2, DSP, CHD3, IFNA2, CAPNS1, CEP97, BFAR, AP3S2
